Organism: Homo sapiens
Source: Enrichr library LINCS L1000 Chem Pert
Set type: genes differentially expressed after treatment with a drug or compound
Resource: https://clue.io/

Up-regulated or higher (46):
CD81, DLEC1, CTF1, KAZALD1, ZKSCAN5, FAM184A, POLD4, MTMR7, CDK10, LHX2, LOC1720, EXT1, LOC100505650, ZNF148, TRIM13, DYNC1LI1, MT1G, FBLN2, GALR1, SYNGR3, NR0B2, ATP2B1, MELK, CDHR1, NBR1,
CD44, MAPKBP1, BCL6, RNF34, MAP2K2, GNG5, EP300, PTK2B, CYCS, ANKRD12, MEIS3P1, UGGT1, DRD1, AASS, NCR3, PRG4, GNL2, IDUA, SNCA, ADA, CDH3

Down-regulated or lower (55):
- IGF1R (insulin like growth factor 1 receptor)
- SNTB2 (syntrophin beta 2)
- ATXN2L (ataxin 2 like)
- TRAPPC3 (trafficking protein particle complex subunit 3)
- SOX11 (SRY-box transcription factor 11)
- NPR2 (natriuretic peptide receptor 2)
- ENPP1 (ectonucleotide pyrophosphatase/phosphodiesterase 1)
- SYK (spleen associated tyrosine kinase)
- NPEPL1 (aminopeptidase like 1)
- ALDH18A1 (aldehyde dehydrogenase 18 family member A1)
- GTF2E2 (general transcription factor IIE subunit 2)
- GNAI3 (G protein subunit alpha i3)
- DHRS12 (dehydrogenase/reductase 12)
- ATXN7L1 (ataxin 7 like 1)
- CNOT4 (CCR4-NOT transcription complex subunit 4)
- CHERP (calcium homeostasis endoplasmic reticulum protein)
- CBLB (Cbl proto-oncogene B)
- RREB1 (ras responsive element binding protein 1)
- MTFR1 (mitochondrial fission regulator 1)
- STAMBP (STAM binding protein)
- ARL4A (ARF like GTPase 4A)
- IKBKE (inhibitor of nuclear factor kappa B kinase subunit epsilon)
- ACOX1 (acyl-CoA oxidase 1)
- HLA-DRA (major histocompatibility complex, class II, DR alpha)
- RPA1 (replication protein A1)
- XBP1 (X-box binding protein 1)
- CD55 (CD55 molecule (Cromer blood group))
- TMEM230 (transmembrane protein 230)
- CDC14B (cell division cycle 14B)
- CALU (calumenin)
- ZNF132 (zinc finger protein 132)
- BRF2 (BRF2 general transcription factor IIIB subunit)
- CPNE6 (copine 6)
- DGCR6L (DiGeorge syndrome critical region gene 6 like)
- HSPA13 (heat shock protein family A (Hsp70) member 13)
- DPT (dermatopontin)
- GGA2 (golgi associated, gamma adaptin ear containing, ARF binding protein 2)
- APMAP (adipocyte plasma membrane associated protein)
- CD7 (CD7 molecule)
- CDK12 (cyclin dependent kinase 12)
- PPP1R14B (protein phosphatase 1 regulatory inhibitor subunit 14B)
- SERPINB13 (serpin family B member 13)
- STXBP1 (syntaxin binding protein 1)
- NQO2 (N-ribosyldihydronicotinamide:quinone dehydrogenase 2)
- SH3BP5 (SH3 domain binding protein 5)
- REEP4 (receptor accessory protein 4)
- CACNB1 (calcium voltage-gated channel auxiliary subunit beta 1)
- LHCGR (luteinizing hormone/choriogonadotropin receptor)
- ASCC3 (activating signal cointegrator 1 complex subunit 3)
- KCNK7 (potassium two pore domain channel subfamily K member 7)
- KCNB2 (potassium voltage-gated channel subfamily B member 2)
- MYO1F (myosin IF)
- RPL18 (ribosomal protein L18)
- ARID1A (AT-rich interaction domain 1A)
- ADAMTS7 (ADAM metallopeptidase with thrombospondin type 1 motif 7)

Set: CPC007 HA1E 24H-BRD-K23673040-10.0
